Organism: Homo sapiens
Source: Harmonizome dataset CMAP Signatures of Differentially Expressed Genes for Small Molecules
Set type: small molecule perturbation
Association: gene-small molecule associations by differential expression of gene following small molecule perturbation
Measurement: gene expression by microarray

Increased expression (99):
- CDC42EP2 (CDC42 effector protein 2)
- RANBP3 (RAN binding protein 3)
- SPART (spartin)
- SLC7A11 (solute carrier family 7 member 11)
- CLN5 (CLN5 lysosomal BMP synthase)
- TESK1 (testis associated actin remodelling kinase 1)
- ANKRD12 (ankyrin repeat domain 12)
- BTG3 (BTG anti-proliferation factor 3)
- TMCC2 (transmembrane and coiled-coil domain family 2)
- TRAK1 (trafficking kinesin protein 1)
- LSM14B (LSM family member 14B)
- DOC2A (double C2 domain alpha)
- USP24 (ubiquitin specific peptidase 24)
- FLCN (folliculin)
- AZI2 (5-azacytidine induced 2)
- EED (embryonic ectoderm development)
- ZNF473 (zinc finger protein 473)
- SLC8B1 (solute carrier family 8 member B1)
- CTAGE9 (CTAGE family member 9)
- CHPF2 (chondroitin polymerizing factor 2)
- CTNND2 (catenin delta 2)
- ST3GAL5 (ST3 beta-galactoside alpha-2,3-sialyltransferase 5)
- ID4 (inhibitor of DNA binding 4)
- THBD (thrombomodulin)
- FBXO38 (F-box protein 38)
- ZSCAN32 (zinc finger and SCAN domain containing 32)
- NHERF2 (NHERF family PDZ scaffold protein 2)
- FLOT1 (flotillin 1)
- YTHDC2 (YTH N6-methyladenosine RNA binding protein C2)
- SOCS5 (suppressor of cytokine signaling 5)
- WDTC1 (WD and tetratricopeptide repeats 1)
- TAF1 (TATA-box binding protein associated factor 1)
- TRIO (trio Rho guanine nucleotide exchange factor)
- ESRRA (estrogen related receptor alpha)
- DDX17 (DEAD-box helicase 17)
- MPZL1 (myelin protein zero like 1)
- NF1 (neurofibromin 1)
- PPP2R3A (protein phosphatase 2 regulatory subunit B''alpha)
- RNF25 (ring finger protein 25)
- PCDHB8 (protocadherin beta 8)
- POT1 (protection of telomeres 1)
- NFKBIB (NFKB inhibitor beta)
- TBC1D13 (TBC1 domain family member 13)
- RAB28 (RAB28, member RAS oncogene family)
- GPR107 (G protein-coupled receptor 107)
- IL15RA (interleukin 15 receptor subunit alpha)
- DOCK6 (dedicator of cytokinesis 6)
- SETD4 (SET domain containing 4)
- MAGOH2P (mago homolog 2, pseudogene)
- LOC730101 (uncharacterized LOC730101)
- WDR62 (WD repeat domain 62)
- UBOX5 (U-box domain containing 5)
- B3GNT3 (UDP-GlcNAc:betaGal beta-1,3-N-acetylglucosaminyltransferase 3)
- AP2A2 (adaptor related protein complex 2 subunit alpha 2)
- HAUS6 (HAUS augmin like complex subunit 6)
- MAPRE2 (microtubule associated protein RP/EB family member 2)
- CACNA1I (calcium voltage-gated channel subunit alpha1 I)
- DTNA (dystrobrevin alpha)
- USP36 (ubiquitin specific peptidase 36)
- ITGB3 (integrin subunit beta 3)
- FZR1 (fizzy and cell division cycle 20 related 1)
- FAM110B (family with sequence similarity 110 member B)
- DST (dystonin)
- VDR (vitamin D receptor)
- MRNIP (MRN complex interacting protein)
- TMT1A (thiol methyltransferase 1A)
- TMEM63A (transmembrane protein 63A)
- USB1 (U6 snRNA biogenesis phosphodiesterase 1)
- C2CD2L (C2CD2 like)
- DZIP3 (DAZ interacting zinc finger protein 3)
- RBKS (ribokinase)
- SNCA (synuclein alpha)
- EP300 (EP300 lysine acetyltransferase)
- PTBP3 (polypyrimidine tract binding protein 3)
- ZNF506 (zinc finger protein 506)
- GABPA (GA binding protein transcription factor subunit alpha)
- TLR5 (toll like receptor 5)
- FBXO9 (F-box protein 9)
- MARS1 (methionyl-tRNA synthetase 1)
- RNFT2 (ring finger protein, transmembrane 2)
- GBP2 (guanylate binding protein 2)
- BBS10 (Bardet-Biedl syndrome 10)
- TOP3A (DNA topoisomerase III alpha)
- EIF4G3 (eukaryotic translation initiation factor 4 gamma 3)
- DSC2 (desmocollin 2)
- CYLD (CYLD lysine 63 deubiquitinase)
- IFT38 (intraflagellar transport 38)
- F8 (coagulation factor VIII)
- UBXN6 (UBX domain protein 6)
- MALT1 (MALT1 paracaspase)
- RPS2 (ribosomal protein S2)
- ZBTB1 (zinc finger and BTB domain containing 1)
- IFITM1 (interferon induced transmembrane protein 1)
- HFE (homeostatic iron regulator)
- HCFC1 (host cell factor C1)
- ABCA2 (ATP binding cassette subfamily A member 2)
- AKAP17A (A-kinase anchoring protein 17A)
- MMP15 (matrix metallopeptidase 15)
- COPS8 (COP9 signalosome subunit 8)

Decreased expression (98):
XRCC3, FAM131A, TBC1D17, CGREF1, ZSCAN26, LRRC20, LINS1, ZBTB39, SIGLEC15, TGFBRAP1, PMM1, H4C4, GAN, PLEKHO2, SIRT2, FURIN, ZKSCAN3, FPGS, TFAP4, SLC38A12, MBNL3, EGLN3, BCAS1, NALF2, OGFRL1,
TMEM53, VEGFB, RNF126P1, ATAD3A, FBXO46, TSC22D4, CFD, RHPN1-AS1, THAP7, EPHA2, AUH, LOC390998, ATP8B2, C14orf132, DAPP1, PLEKHB1, FCHO1, MFSD11, ZC3H3, PCDHB3, NOTCH1, FKBP10, VPS9D1, IRF7, CEP131,
AXIN1, LRP5L, PLA2G15, SARS2, GARRE1, NRSN2, CD82, ZBTB25, ANXA2P3, LIN7B, RNF121, MYO1E, CLN6, GAB2, CPPED1, PROCR, ZBED1, RAMP1, GALNT14, GTF2E1, FBXO2, SUZ12P1, MEIS2, SALL2, EMSY,
MAGEH1, H2BC14, UBQLN4, PC, ANP32A-IT1, MCC, PLXNA3, NUDT13, AP3M2, CCP110, ZNF74, ATF3, ZNF205, FMO4, CCDC85C, CDK3, NXN, RAB3IL1, HLA-DRB1, LHX1, TUBA3C, ABLIM3, BIRC7

Gene list: enalapril-7428
